Cell-essential genes in NCI-H1299
Homo sapiens, BioGRID ORCS

Genes with a Scaled Bayesian Factor (BF) greater than 0 were identified as fitness genes (hits) for this cell line in this CRISPR screen. The modified BAGEL analysis computed gene-level BFs by the sgRNAs by averaging them instead of summing them. A 5% FDR threshold was used.

Cells: NCI-H1299 (Non-Small Cell Lung Cancer Cell Line)
Setup: Timecourse, 14 Days
Phenotype: cell proliferation
Library: Human CRISPR Library v.1.1 (CRISPRn, knockout, Cas9)
Format: Pool, negative selection
Genes scored: 17995
Analysis: BAGEL
Hit criterion: Score.1 (Bayes Factor) > 0.0
Study: Behan FM (2019), PMID 30971826

Hits (1423):
PKMYT1, PHB2, PHB1, PCNA, PCBP1, PAFAH1B1, ORC6, NUBP1, NSL1, NPIPA5, SNU13, NEDD8, NCBP2, NCBP1, NARS1, MED6, MAK16, MAD2L1, LSM5, LSM2, LRR1, KIF23, KIF11, HSPE1, HSPD1,
HMGCS1, H2BC7, HEATR1, GTPBP4, GPN2, GMPPB, FAU, ESPL1, EIF4E, EIF3A, DTL, DHDDS, DBR1, CRNKL1, CPSF3, COPB1, CKAP5, CDK7, CDC27, CDC23, CCT8, CCT6A, CCT4, CARS1, SPOUT1,
BIRC5, BCL2L2-PABPN1, BANF1, AURKB, ATP6V1A, ATP6V0D1, ATP6V0C, ATP2A2, ARL2, ARIH1, ANAPC10, ABCE1, YARS1, XRCC6, WEE1, WDR77, VPS25, UBTF, UBL5, UBE2M, UBE2I, UBA52, POLR1F, TUBB, TRNT1,
TOP2A, TIMM9, THOC2, SRSF3, SRP54, SRP19, SPC24, SNRPG, SNRPF, SNRPE, SNRPD3, SNRPD1, SNRPA1, SMU1, PRELID3B, SF3B5, SF3B4, SF3B3, SF3B6, SF3A3, SCD, SBDS, SARS1, RUVBL2, RSL24D1,
RRN3, RRM1, RPSA, RPS7, RPS4X, RPS3, RPS29, RPS28, RPS23, RPS20, RPS15A, RPS15, RPS14, RPS12, RPS11, RPL8, RPL5, RPL37A, RPL36, RPL34, RPL32, RPL31, RPL30, RPL3, RPL27A,
RPL26, RPL24, RPL23A, RPL23, RPL21, RPL19, RPL18A, RPL17, RPL15, RPL13, RPL11, RPA1, RGPD6, RCC1, RBX1, RAN, PSMD11, PSMC6, PSMB6, PSMB3, PSMA6, PSMA3, PSMA2, PSMA1, PRPF38A,
PRPF19, PPAN, POLR3B, POLR3A, POLR2F, POLR2B, POLR2A, POLD1, PLK1, IARS1, LYRM4, RBM14, IMP3, ISG20L2, POLR2K, RPS27A, SRSF2, RPA3, NOP16, PMPCB, CIAO3, H2BC3, TPT1, CSE1L, NAA50,
TSLIG1, RPLP0, PSMB5, NUTF2, GINS2, NOP58, RTF2, WDR48, NPLOC4, WDR43, RPS21, SACM1L, TRIAP1, TICRR, QARS1, RPL36A, RPS8, COPB2, ALDOA, TRAPPC3, WDR33, PSMC3, CDC16, EEF1A1, PRPF31,
GGPS1, EEF2, ACTR10, GSPT1, EIF3B, CDC73, SUPT6H, RPP38, CTDP1, ACTR2, BUB3, DDX54, DAD1, POLR2C, DDX21, EIF3D, RPL10A, MED4, IDH3A, VARS1, MED11, BUD31, SF1, EIF4A3, PSMA7,
POLR3F, SKIC8, CCT3, DYNLRB1, LSM7, CLP1, FIP1L1, RSL1D1, PSMD6, RBM17, TCP1, COPS5, RPS5, MED31, PSMD12, PPP3CB, SF3B2, WDR75, RPS13, TOP1, CENPN, LONP1, NIP7, RPS19, INTS9,
WDR18, AARS1, DYNC1I2, LAS1L, NSF, VCP, GINS1, TOMM22, RPL6, FARSB, MFAP1, ERH, DKC1, DDX56, TUBG1, ALG11, TRMT112, XAB2, EIF1AX, PRAMEF6, GTF2E2, PCYT1A, CDK1, XPO1, WDHD1,
SRSF7, NUP133, NAA15, PUF60, PPIL2, EFTUD2, ARMC7, RBMX, MAT2A, SCAP, CENPC, MARS1, LSM3, PRIM1, SPC25, EIF3F, DUT, ATP5PB, POLR3K, MED20, ATP5F1A, GMPS, SEC61A1, ACTR1A, U2AF1,
CWC22, COPS2, RPF2, PSMC2, RPL7, PLGLB2, GNL3, DTYMK, NUP93, DDB1, GTF2E1, INTS11, PSMB4, COPA, MPHOSPH10, SOD1, TTC27, LCE1E, NUF2, RRM2, PSMB2, PRC1, GUK1, DDX47, GOSR2,
ATP6V1B2, HAUS1, TUBGCP4, PGGT1B, MCM2, MCM7, MED14, DHX37, EIF4A1, BRF2, PSMD3, PAM16, HARS1, GTF2B, EIF2B2, DDX49, DDX18, PMF1, SSU72, PRELID1, WDR3, CDC5L, INTS4, RPL38, MOB4,
WDR82, SNRNP200, RPAP1, DIMT1, NAPA, CENPW, CTCF, RACGAP1, PSMC5, SRBD1, ANKLE2, GTF2A2, PSMA5, SMG6, CDC7, RPLP2, EIF2S3, UTP6, CENPM, SF3B1, RIOK1, ACTL6A, SEC13, TONSL, CDK9,
LSM4, SKP1, DDX20, EPRS1, SNRNP25, KIN, SYMPK, RABGGTB, PLK4, NIFK, H2AC14, TSR2, POLD2, RFC5, IMP4, ECD, TARS1, PSMB7, CHEK1, POLR1B, RPL12, TPX2, MYC, KAT8, SART3,
POP5, RPL27, EIF5A, SOD2, RIOK2, TRAPPC1, NUDT21, RFC4, THOC7, PSMC4, NOL6, RANGAP1, TUT1, LARS1, EXOSC7, H3C13, SCFD1, CCNK, UBA1, CHMP2A, ITGAV, LTO1, TXNL4A, NUP160, HNRNPU,
MVK, TIMM13, SMC1A, NUP98, CDC42, NOL10, GPN1, CCT7, MTBP, UPF2, CRCP, UTP4, ALG2, XRCC5, GABPA, USP17L5, HNRNPK, FBXO5, DDX59, EIF2B4, U2AF2, SAMM50, TANGO6, PWP1, PES1,
SDAD1, INTS2, METTL16, IPO11, EIF3I, XRN2, RPL18, TIMM23, PSMD1, PMPCA, PWP2, DDX10, SNUPN, VPS28, ZBTB35, ATR, TOP3A, CDS2, ORC1, RPL14, PRPF8, PRPF40A, PFDN2, SF3A1, SDE2,
RPS9, PSMB1, PPP2R1A, NRF1, FARSA, CDC123, NAT10, HAUS6, UBB, DDX52, NUP85, UXT, KPNB1, SF3A2, UBE2L3, AP2M1, EXOSC9, CPSF4, PCBP2, BUD23, FNTA, RPL13A, POLR1C, CLTC, PMF1-BGLAP,
DARS1, NOP56, USP37, DCTN6, RPS18, SRSF1, ALG1L1P, HTATSF1, PRPF38B, H2BC9, PABPN1, RRP7A, TBCD, EMC3, PSMD14, PGS1, SLU7, ATXN10, CDT1, TXN, GNL3L, RGPD2, KIF18A, USP39, ATP6V1E1,
SAP30BP, DONSON, NEDD1, DNAJA3, ATP6V1C1, HINFP, WDR12, EIF3G, UPF1, RPL4, CEBPZ, SEH1L, RNF20, UTP25, UFD1, HAUS3, ABCB7, SSRP1, RARS1, GPS1, POLR2G, HAUS4, NOL9, POLR2L, YJU2,
CHMP4B, SNAPC3, GINS4, ANAPC2, FDX2, CDC45, NLE1, PHF5A, NGDN, CNOT3, LUC7L3, COPZ1, H2BC4, DNMT1, UROD, EXOSC6, POMP, RRP9, NOC2L, KARS1, EIF6, YKT6, EIF2S1, TUBGCP6, NOL8,
CPSF2, TIMELESS, NVL, IGBP1, DHFR, SPCS3, POLR2H, POLE2, PAK1IP1, PSMD13, AQR, USPL1, CTR9, CLSPN, UTP20, TUBA1B, CDC20, RFC3, SNRPD2, ILF2, NUBP2, FBXO42, SREBF1, ISCU, RBBP6,
MDN1, ALYREF, MCM5, POLR2E, AATF, RPL7A, NOPCHAP1, FSAF1, CENPA, YAE1, COPS8, RPF1, KRR1, PRMT1, BCAS2, INTS6, SNRNP35, CSTF3, NUCLEOLIN, TBCA, PPP1CB, PFDN6, ANAPC1, GTF3C1, INO80,
MBTPS2, PRPF4, CCT2, RPS24, EXOSC2, HAUS7, UTP18, MBTPS1, SNAPC2, CHAF1B, POLR3E, RPL35A, MTREX, DYNC1H1, INCENP, RMP64, SNAPC4, EIF2B5, GOLGA6A, EIF3CL, SNRPB, RBBP5, RCL1, HNRNPL, PDCD7,
CFAP298, VIRMA, TXNL4B, MZT1, TIMM44, MED28, POLA2, GTF2H2C, FECH, SON, RPL22, ABT1, FCF1, IPO7, EFL1, SPDL1, ERCC3, AFG3L2, BTAF1, RAD51, SEC61G, SMC4, PDCD11, COPE, TIMM10,
RPP21, RRP1, TOPBP1, PHAX, UGT1A5, PCID2, ZPR1, NMD3, RAE1, DHX8, CTNNBL1, RPL35, POLR3C, H3C14, DDX3X, GARS1, NSA2, NAA38, ARGLU1, RUVBL1, PREB, MED30, PPP1R7, RNPS1, TP53RK,
EIF3C, TFIP11, LSM6, HCFC1, TPR, GTF3C2, H2BC15, DDOST, INTS8, RPS6, CCNA2, USP1, RBBP4, NOL12, THG1L, GEMIN4, FTSJ3, PSG2, SRP9, RPS2, DHFR2, PPP4C, URI1, RPS16, UTP23,
CCNH, CINP, BOP1, RINT1, DPH3, TMED10, NOP14, ZNHIT2, CUL3, RBM22, RPP14, TAF1B, GNL2, TSR1, EXOSC4, PSMD4, INTS7, SRRT, CLNS1A, POLR1H, SAP18, NOP10, GRPEL1, GRWD1, PPP1R11,
NPM1, NHP2, TSG101, TARDBP, HAPLN2, RABGGTA, RNMT, URB2, IARS2, CACTIN, GEMIN8, SENP6, CHCHD4, TRAPPC8, CHAF1A, IQCB1, ARCN1, GPKOW, USP5, DCTN5, RPL37, TTC1, SNRNP27, TUBGCP3, ATP6V1G1,
RRP15, ELL, ATP6V1H, CIAO1, PSMA4, POP1, RPE, ANAPC4, LCE1F, ZCCHC9, COPS4, SKA1, NAPG, THOC5, ATP6AP2, ATP5F1D, DNAJC11, HYPK, EIF3E, RBM25, GTF2F2, PISD, DHX15, DNAJC17, PYROXD1,
CDC6, TAF10, NUP35, CENPE, RAC1, RPA2, CCT5, HAUS2, PDRG1, MCM3, SGO1, EIF2S2, ERCC2, BCCIP, MAD2L1BP, PRMT5, TFRC, POLD3, SUPV3L1, POLE, H3-4, LCE1A, TAF1A, PSMG3, RBBP8,
NUP155, GFER, HNRNPH1, MYBBP1A, GPN3, DENR, RPL7L1, RFC2, DHX9, NAA10, PHGR1, NUP205, COX20, RPAP2, MEPCE, MAX, TTI2, POLR2D, MMS19, GBF1, WDR7, CIAO2B, WDR70, ANP32B, DDX27,
WDR5, NCAPH, EEF1G, ELAC2, CDK11A, ELP3, BYSL, PSMD2, SART1, MMS22L, SSB, DDX5, TBCB, FAM133A, BRF1, TMA16, LSG1, ARFRP1, SFPQ, PFDN4, IDI1, SUPT16H, NKAP, ZNG1C, OGT,
MED10, WDR36, MED17, AK6, PLRG1, SNRNP70, RTEL1, SKA2, BMS1, WDR1, NOP9, RHEB, ABCF1, POLR1A, RPP30, AFG2A, TIPIN, HJURP, CHMP6, PFDN1, DDX11, PNN, PNO1, EMC7, FCGR1BP,
TUBA1C, BET1, PDCL2, THOC1, POLR1E, ELP4, RFT1, RLIM, PTBP1, H2AC17, CCAR1, SRPRA, WARS1, PGAM4, ATP5F1C, ATP6AP1, EIF1AD, RCOR1, EXOC8, TAF12, BUB1B, WBP1, U2SURP, TUBGCP2, MRPL10,
RACK1, RNF113A, TRAPPC11, PRPF18, HMGCR, TNPO3, SUDS3, H2BC13, TOMM40, EXOSC8, MCM3AP, SNW1, MIX23, DNM2, AP2S1, TBC1D3F, DSN1, RPLP1, HYOU1, NAA20, UBE2D3, TCOF1, SUPT5H, EXOSC3, SNAPC1,
GLMN, WAC, AHCTF1, ORC4, SYS1, UTP14A, GABPB1, H2BC11, ARPC4, ATP6V1D, GPHRA, POLR1D, DHX16, POP4, PPP1CA, WDR55, SIN3A, MIS12, BNIP3, ZNF335, CHST8, THOC3, CDH2, EIF2B3, LCE3D,
COPS6, PRR13, BARD1, EXOC3, NFYC, EXOC5, HAUS5, USP36, NAE1, NUP62, CDC37, YBX1, NELFCD, PSMG4, GTF2H4, RHOQ, RRS1, EIF5AL1, RAD21, VMP1, TRMT5, ZBTB17, SLC35B1, MCM10, NUP50,
UBA3, SPCS2, ATF4, ZNF431, ZC3H13, ISY1, SLC9B1, RMP24, CEP55, VRK1, SMC2, POP7, LIN9, UTP15, GEMIN2, RNF8, COX19, HAUS8, MED7, ZCRB1, FAM133B, PSMC1, MRPS10, ESF1, POLR2I,
NOM1, PCF11, CSNK2B, RPS10, TAF6, NUMA1, NUP58, PEX13, PELP1, MCM4, H2AC20, METTL14, ALG13, SLBP, TIMM22, KDM8, KIFBP, MTOR, SMG1, AIRIM, RBM8A, KRTAP4-11, CMPK1, TBCE, GTF3C4,
TADA2A, LCE2A, GMNN, LRRC28, RNGTT, RBMX2, TTI1, KCTD10, ETFRF1, GYPE, CHMP7, PFN1, SLC25A3, ZNF207, ZNF593, GPHRB, RNF103-CHMP3, NCAPG, PDPK1, CDCA5, NDUFAB1, MED21, HSP90B1, LCE2D, TACC3,
KRTAP9-4, YRDC, DROSHA, GTF3C3, SS18L2, ZNF285, MED27, PTPA, ICE1, EXOC4, LTF, KRTAP5-6, CSTF1, FXN, NUP88, THAP1, TUBGCP5, RPAP3, ZNG1A, SRP14, NDOR1, TRAPPC2, EBNA1BP2, SASS6, TEX10,
ZMAT2, NACA, GEMIN5, SNRNP40, METAP1, ZMAT5, SAE1, EIF3M, CHERP, TTK, PPA1, ITGB5, TRRAP, ACTR6, NUS1, ANAPC5, PPAT, PTDSS1, TELO2, ETF1, IRAK4, EIF5, ADSL, RPP40, LLPH,
IST1, CCND1, ALG1, URB1, BANP, RNPC3, MPHOSPH6, NDUFC2-KCTD14, GINS3, TSEN2, CDIPT, TYMS, C19orf53, SUGT1, TBL3, OTOP1, SHQ1, DNAJC9, CRKL, UBE2D2, ARPC3, ZBTB11, SRPRB, SYF2, NRDE2,
ORC3, MCMBP, COX7B, ARF4, BCLAF1, ELP2, HNRNPM, MRPS5, EIF5B, ANKMY2, TOR1AIP2, SLC25A40, LTV1, SMARCA2, CCR4, NHLRC2, MRTO4, ZNF221, CRLS1, PRPF3, MTERF2, INTS1, RGS13, ATP5MG, H2AC12,
GEMIN6, TAF1C, YTHDC1, ATP5PO, LIN52, CCNB1, TUBG2, VBP1, PPP2R2A, UBE2NL, PAICS, ATL2, KIF14, NFS1, DNAJC19, LMNA, DHX38, RAMAC, DR1, AKIRIN2, ANAPC11, EEF1B2, MED9, ADAR, RPRD1B,
SPDYE1, NUDC, FAM86B1, CPSF1, PRKRA, SNAPC5, FCER1A, IFNL3, SUB1, NXF2, TFAM, TERF1, BNIP1, RSPH9, CMC2, NOP53, ARPC2, ATP5PD, TAF7, ME1, SNRPB2, PRPF6, ALG14, SLC39A7, UBA2,
TIMM29, MT1E, AFG2B, MRPL45, DGCR8, RTCB, AAMP, ZNF730, YWHAE, TRAPPC5, ATP6V0B, UTP11, NUP43, CDC26, NT5C3A, SMARCB1, ELP6, DNM1L, NAA35, ZNF492, SRP72, DAP3, PRAME, DHX33, TSLIG3B,
NDC80, FKBP1A, POTEJ, PSMD7, SRFBP1, MRPS18C, ZNF830, ACTR3, MAD2L2, GAK, SRCAP, AGAP6, PMVK, ACSL3, DEFB129, OIP5, ZNF407, TCEAL9, PDS5A, 9142, ZNF148, NCAPD2, RAD17, FAM32A, NELFB,
IK, DNTTIP2, UCHL5, SNX13, CASP3, CPSF6, CENPI, GGTLC2, C2orf76, UGP2, CYP39A1, CSNK1A1, HIKESHI, DNAJB6, RBMS1, LIMS3, MAGED4B, OSGEP, ANGPTL5, RNASEK, NUP214, USP7, 729574, PPP2CA, TCEAL7,
SNF8, STRAP, TMX2, GOLT1B, DDX41, CD3D, PLEKHA8, EIF4G1, RPS25, EXOSC5, MMGT1, USP10, FAM220A, COX17, KRTAP5-10, GGTLC1, RAB28, ATP6V1F, GTF3C5, NUP54, EIF4E2, INTS3, AURKA, RBM39, METAP2,
AP1G1, CIMAP3, IFNA5, SRP68, CCNYL1, PIGY, DBF4, DDX46, NCAPH2, PPP1R14B, FAM91A1, SUCLA2, SPANXN4, ESS2, SCAF1, ATRIP, H2BC8, LGALS7B, RAD51AP1, CDADC1, TRA2B, GTF2A1, ICE2, OSBPL8, CNOT7,
NME1-NME2, OLA1, POLA1, XRCC4, MED8, CELSR2, PPP1R12A, ORC5, SNAPIN, WDR74, NRDC, PGK1, SACS, H2AJ, PSMG2, CHMP3, CNGA1, PGD, TINF2, TMEM184C, PIWIL3, KANSL2, PRDM10, UBE2C, ATAD1,
RAP1B, CIMIP1, DRD5, TTF2, CCDC59, ACTG1, FLII, TIPRL, NBAS, IFITM3, BRD4, THAP5, DHX36, KLF16, KRTAP4-7, CDK2, TBC1D10B, EXOC1, BZW1, EIF1, POTEF, LCE1C, RAB6C, MVD, CFAP47,
KCMF1, C6orf89, POM121C, FAM161A, LCE2C, CCDC12, KNL1, MEAF6, CCDC90B, LRRC39, PPP6R3, CARM1, MAGOH, ACTN4, KIF15, CD9, NHLRC3, DAZL, SLC35D1, GTF2H1, CCDC172, SNRPC, IPCEF1
